Organism: Homo sapiens
Source: Enrichr library LINCS L1000 Chem Pert
Set type: genes differentially expressed after treatment with a drug or compound
Resource: https://clue.io/

Up-regulated or higher (78):
PROM1, TGFBI, SLC7A1, PCK2, GOT1, RAB4A, PLCB1, PER1, KDM6B, CHI3L1, CD52, POLD4, IGFBP3, STK10, TWF2, TM4SF1, PSCA, MARS1, DDIT4, LRP10, TUBB6, KLC1, TF, FHL2, CDKN1A,
PRNP, SOX9, TFPI, SERPINE1, MAP1B, AKAP12, ASNS, SLC38A2, S100P, SERINC3, INPP1, KRT4, EGR1, ALDH1A3, INHBA, NQO1, PLCB4, MAFF, DUSP6, PHGDH, ITGAV, ATP1B1, UGT2B28, MEIS1, CEACAM1,
ACTN1, GADD45A, TGFB1, G0S2, ASPH, ATF3, ZMAT3, AREG, CEACAM6, NIBAN1, SERPINB1, NR4A2, MMP9, RAB13, H2AC6, ATF4, AQP3, C5AR1, MAP1LC3B, ARHGEF2, KLF9, DUSP5, KRT23, DDB2, YARS1,
CARS1, MAPK13, FN1

Down-regulated or lower (116):
- GINS2 (GINS complex subunit 2)
- LDHB (lactate dehydrogenase B)
- CCNF (cyclin F)
- TUBB (tubulin beta class I)
- NEIL3 (nei like DNA glycosylase 3)
- DSCC1 (DNA replication and sister chromatid cohesion 1)
- FASN (fatty acid synthase)
- CEP55 (centrosomal protein 55)
- COL3A1 (collagen type III alpha 1 chain)
- FANCI (FA complementation group I)
- TMEM97 (transmembrane protein 97)
- FOXM1 (forkhead box M1)
- DCK (deoxycytidine kinase)
- SMC2 (structural maintenance of chromosomes 2)
- CENPA (centromere protein A)
- KIF14 (kinesin family member 14)
- PSPH (phosphoserine phosphatase)
- ZWINT (ZW10 interacting kinetochore protein)
- TRIP13 (thyroid hormone receptor interactor 13)
- EXO1 (exonuclease 1)
- HELLS (helicase, lymphoid specific)
- BUB1 (BUB1 mitotic checkpoint serine/threonine kinase)
- HADH (hydroxyacyl-CoA dehydrogenase)
- MKI67 (marker of proliferation Ki-67)
- CLU (clusterin)
- CDK1 (cyclin dependent kinase 1)
- BIRC5 (baculoviral IAP repeat containing 5)
- PSMG1 (proteasome assembly chaperone 1)
- CHEK2 (checkpoint kinase 2)
- ASF1B (anti-silencing function 1B histone chaperone)
- MCM5 (minichromosome maintenance complex component 5)
- SKP2 (S-phase kinase associated protein 2)
- STMN1 (stathmin 1)
- MCM2 (minichromosome maintenance complex component 2)
- DLGAP5 (DLG associated protein 5)
- DHFR (dihydrofolate reductase)
- MCM3 (minichromosome maintenance complex component 3)
- OIP5 (Opa interacting protein 5)
- RFC3 (replication factor C subunit 3)
- GTSE1 (G2 and S-phase expressed 1)
- RFC2 (replication factor C subunit 2)
- PCLAF (PCNA clamp associated factor)
- CXCL14 (C-X-C motif chemokine ligand 14)
- ZFP36L2 (ZFP36 like 2 zinc finger CCCH-type)
- RFC4 (replication factor C subunit 4)
- TK1 (thymidine kinase 1)
- RRM2 (ribonucleotide reductase regulatory subunit M2)
- KIF23 (kinesin family member 23)
- PRDX2 (peroxiredoxin 2)
- MSH2 (mutS homolog 2)
- KIF18B (kinesin family member 18B)
- MAD2L1 (mitotic arrest deficient 2 like 1)
- CDCA4 (cell division cycle associated 4)
- S100A7 (S100 calcium binding protein A7)
- MYBL2 (MYB proto-oncogene like 2)
- UBE2C (ubiquitin conjugating enzyme E2 C)
- KIF11 (kinesin family member 11)
- ATAD2 (ATPase family AAA domain containing 2)
- HMGB2 (high mobility group box 2)
- DBF4 (DBF4-CDC7 kinase regulatory subunit)
- LMNB1 (lamin B1)
- CDKN2C (cyclin dependent kinase inhibitor 2C)
- PLK4 (polo like kinase 4)
- CCN3 (cellular communication network factor 3)
- TMPO (thymopoietin)
- CCNA2 (cyclin A2)
- ASRGL1 (asparaginase and isoaspartyl peptidase 1)
- LSM6 (LSM6 homolog, U6 small nuclear RNA and mRNA degradation associated)
- LSM3 (LSM3 homolog, U6 small nuclear RNA and mRNA degradation associated)
- RANBP1 (RAN binding protein 1)
- FEN1 (flap structure-specific endonuclease 1)
- EZH2 (enhancer of zeste 2 polycomb repressive complex 2 subunit)
- MYBL1 (MYB proto-oncogene like 1)
- MSH6 (mutS homolog 6)
- DTL (denticleless E3 ubiquitin protein ligase adapter)
- ASPM (assembly factor for spindle microtubules)
- BRCA1 (BRCA1 DNA repair associated)
- RFC5 (replication factor C subunit 5)
- PAXIP1 (PAX interacting protein 1)
- MCAM (melanoma cell adhesion molecule)
- SPC25 (SPC25 component of NDC80 kinetochore complex)
- GINS1 (GINS complex subunit 1)
- EBP (EBP cholestenol delta-isomerase)
- KIF15 (kinesin family member 15)
- MCM4 (minichromosome maintenance complex component 4)
- E2F8 (E2F transcription factor 8)
- RACGAP1 (Rac GTPase activating protein 1)
- CETN2 (centrin 2)
- CDC25A (cell division cycle 25A)
- MCM10 (minichromosome maintenance 10 replication initiation factor)
- BORA (BORA aurora kinase A activator)
- CD24 (CD24 molecule)
- GLDC (glycine decarboxylase)
- GGCT (gamma-glutamylcyclotransferase)
- AKAP7 (A-kinase anchoring protein 7)
- CDC6 (cell division cycle 6)
- FANCG (FA complementation group G)
- CENPU (centromere protein U)
- NCAPG2 (non-SMC condensin II complex subunit G2)
- SHCBP1 (SHC binding and spindle associated 1)
- YKT6 (YKT6 vesicular SNARE protein)
- RRM1 (ribonucleotide reductase catalytic subunit M1)
- MELK (maternal embryonic leucine zipper kinase)
- GSPT2 (G1 to S phase transition 2)
- PBK (PDZ binding kinase)
- RAD51AP1 (RAD51 associated protein 1)
- LSM5 (LSM5 homolog, U6 small nuclear RNA and mRNA degradation associated)
- MCM6 (minichromosome maintenance complex component 6)
- RAD51 (RAD51 recombinase)
- TNFSF10 (TNF superfamily member 10)
- SUV39H1 (SUV39H1 histone lysine methyltransferase)
- PRIM2 (DNA primase subunit 2)
- TOP2A (DNA topoisomerase II alpha)
- MAGED1 (MAGE family member D1)
- IMPA2 (inositol monophosphatase 2)
- VRK1 (VRK serine/threonine kinase 1)

Set: LJP005 HEPG2 24H-PF-477736-1.11
